Set: ST-012015
Species: Homo sapiens
Database: Enrichr library LINCS L1000 Chem Pert Consensus Sigs
Set type: genes differentially expressed after treatment with a drug or compound
Resource: https://maayanlab.cloud/sigcom-lincs/#/Download

Up-regulated or higher (244):
ACKR3, ACTB, ADA2, ADH5, ADIRF, AKR1C3, ALB, ANGPTL2, ANK2, ANXA6, AOC3, APBB2, APOA2, APOD, AREG, ARHGAP4, ARHGAP6, ARID1A, ASB13, ASCL1, ASXL2, BAG2, BAZ1A, BEX1, C7,
CADPS2, CBR3, CCDC69, CCL5, CCNA2, CCNF, CD200, CD93, CDC20, CEP68, CFD, CFH, CHEK1, CHRDL1, CKB, CLU, CNN1, COL14A1, COL15A1, COL6A1, COL6A2, COLEC11, CORO1A, CPA3, CPT1A,
CST1, CST4, CXCL10, CXCL11, CXCL13, CXCL9, DACH1, DACT1, DCN, DGKZ, DHRS2, DICER1, DLK1, DNAJA3, DPYSL3, DUOX2, DUSP7, EGLN3, ELMO1, EMILIN1, ENPP1, EOGT, EPHA3, EPS8, ESR1,
F13A1, FERMT1, FOXN3, FZD10, G0S2, G3BP1, GAL, GALC, GAS1, GATM, GCH1, GJA1, GLCE, GLUD1, GPRASP1, GPX2, GREB1, GRK5, GSTM3, GYG1, GZMB, HBB, HEPH, HMBS, HNRNPD,
HNRNPM, HOXC6, HSPB8, HSPG2, ID1, ID4, IDH2, IGFBP4, IGFBP5, IL13RA2, IL32, IMPA2, IRS1, ISOC1, ITM2A, JCAD, JPT1, KCNAB1, KDM1A, L1TD1, LDB2, LGALS3BP, LHFPL6, LIN28A, LMCD1,
LMNA, LMO2, LMO3, LRP8, LUM, LYZ, MAGEA12, MAGEA3, MAGEA6, MARCKSL1, MAT2A, MATN2, MCM10, MCM5, MDN1, METAP1, MGP, MT1X, MXRA7, MYB, MYH11, NAP1L3, NCAM1, NCOA1, NID1,
NKAIN1, NKG7, NME4, NOTCH3, NPY1R, NR2F6, NTS, NUDC, NUP107, OIP5, PAK2, PBX1, PDZRN3, PEG3, PFN2, PGR, PIM1, PLA2G2A, PLCB1, PLCL1, PLEKHJ1, PLIN2, PLK1, PLN, PLPP3,
PLTP, PLVAP, PPIB, PPOX, PPP1R12A, PPP2R1B, PRIM1, PSMD11, PVALB, RAB25, RAB4A, RAI2, RASL11B, RBP1, RGS5, RHOBTB3, RIPOR2, RREB1, RRS1, SCGN, SEC14L1, SELENOP, SEMA3C, SEMA4C, SEPHS1,
SERPINA1, SERPINB9, SERPING1, SLC22A4, SLC25A15, SLC35E3, SOX11, SPAST, SPRR3, SPTAN1, SRRM1, STAR, STON1, STXBP2, SUPV3L1, SYT1, TBC1D16, TBC1D4, TBL1XR1, TBX3, TCF4, TF, THAP11, THBS1, THYN1,
TLE5, TNS1, TOX3, TSLIG3A, TSPAN7, TSPAN8, TUBB2A, TUBB6, TWIST1, UBA1, USP11, VEZF1, VRK1, WDTC1, ZC3H4, ZFPM2, ZMIZ1, ZNF423, ZNF512B

Down-regulated or lower (246):
ABCC3, ACSL1, ACSL3, ADAM10, ADAMTS1, ADM, ADPRM, ADRB2, AHNAK2, ALDH1A2, ALDH1A3, AMACR, ANKRD10, ANXA3, AQP9, ARHGAP29, ASNS, ASS1, ATF4, ATP6V1G1, BBOX1, BET1, BHLHE41, BNIP3, BPGM,
BTG3, BZW1, CAMK1, CAPG, CAST, CD164, CD55, CD59, CDH6, CDK19, CDKN1A, CDKN2A, CFB, CHAC1, CHI3L1, CHMP5, CLEC2B, COLEC12, COPB1, CPD, CRABP2, CREG1, CTDSPL, CTH, CTSK,
CTSL, CUX1, CWC25, CXADR, CXCL8, CYBRD1, CYP1B1, DDIT3, DDIT4, DEGS1, DERL2, DMTF1, DNAJB2, DNAJB6, DNAJB9, DNAJC10, DSP, DTX4, E2F2, ECM1, EFNA1, EFNB2, ELL2, EMP1, ERCC5,
F3, FABP5, FBLN5, FBN2, FOLR1, FOS, FOXC1, GABARAPL1, GABRP, GDE1, GLRX, GPRC5A, GSDME, HBP1, HERPUD1, HLA-DPA1, HLA-DQA1, HMGCS1, HMOX1, HOXB6, HOXD1, HP, HRH1, HSPA2, HSPA6,
IER5, IFI27, IFITM1, IFRD1, INSIG2, ITGA6, ITM2C, ITPRID2, KCTD12, KCTD5, KDELR1, KDELR3, KIAA0753, KLF5, KLHDC10, KLHL24, KLK5, KRCC1, KRT14, KRT17, LCN2, LGALS1, LGALS3, LITAF, LPXN,
LTF, LYST, MAMLD1, MAP9, MBOAT7, MCOLN1, MET, MGLL, MIS12, MLPH, MMP7, MSMO1, MTX2, MYO1B, MYO1E, MYO6, NAMPT, NBL1, NBPF10, NCK1, NDRG1, NEFM, NFATC3, NPC2, NR3C1,
NRP1, NSG1, NUDT9, NUPR1, NVL, NXN, OSBPL3, OSMR, P4HA1, PAK1, PARN, PDE4DIP, PDZD2, PEG10, PERP, PHGDH, PLAU, PLAUR, PMEPA1, PNMA2, PNOC, POLR1C, POLR2J, PPFIBP2, PROM1,
PSAT1, PTGS1, PTP4A1, QPCT, RABAC1, RAD21, RARRES1, RETREG1, RGS20, RNF167, RPS4Y1, S100A10, S100A11, S100A14, SAT1, SCGB2A2, SCYL2, SEL1L3, SELENOF, SEMA3B, SERPINB2, SERPINE2, SGCE, SGPP1, SHB,
SLC12A2, SLC1A1, SLC1A3, SLC1A4, SLC34A2, SLC3A2, SLC4A4, SLC7A11, SLPI, SNCA, SOSTDC1, SPATS2L, SPOCK2, SPON1, SST, SYBU, TACSTD2, TANK, TBL2, TCN1, TEX10, TGFA, TGFBI, TGFBR2, TGM2,
TKTL1, TMC5, TMEM100, TMEM255A, TMEM45A, TMOD3, TNFRSF21, TPD52, TRAM1, TSC22D3, TSPAN1, TXNIP, UGCG, UTRN, VAPB, VTCN1, WASL, WFDC2, YBX3, YME1L1, ZNF277
